Organism: Homo sapiens
Source: Enrichr library Disease Perturbations from GEO
Set type: genes differentially expressed in disease samples or models against controls
Resource: http://www.ncbi.nlm.nih.gov/geo/

Up-regulated or higher (323):
MAGED4B ASAP1-IT2 CAMK1 GREM1 RASL12 LGALS2 AEBP1 CXCL14 SERPINB3 NBPF9 NBR1 SCG5 APLNR SOS1-IT1 IRAG1 GRP ZNF436-AS1 ERAP2 ZNF536 LOC100507153 CFH FAM30A SPMIP6 LOC100507273 MIR4296
CD27 CCDC142 ECM1 PGM5-AS1 IGKV1OR2-108 NOL12 EFEMP2 CAVIN3 PRUNE2 PPP1R3C PLGLA KLF3-AS1 LOC153684 EGFL6 LOC100127972 PDE2A PEX6 FANK1 AGPAT4-IT1 CAPN2 CDH3 LOC158863 MIR646HG ZNF788P ARHGEF10L
MIR30C2 TNC PLGLB1 SLC26A10P C1QTNF2 MFAP2 IGKV1-5 SLITRK6 PTPRCAP CD207 SACK1D ROBO2 RUNX1-IT1 LRRC69 IGKC ZNF671 FLNC RSRP1 IL13RA2 PPBP HOXB2 MIR181A2HG IGHG2 SCARA3 NTM
RAMP2 MRGPRF LINC00685 AFDN-DT COQ9 VILL LOC644656 CLEC4F IGKV4-1 LURAP1L LOC100132741 LOC284219 SETP4 IGL FNDC1 DDX17 CTHRC1 LOC729839 CILP CARMN RAB33A IGLV2-11 TSPAN11 MUM1 XAF1
ZHX2 UGT1A10 LOC100131993 SCGB1A1 CCDC80 MEOX1 LOC399491 ANKRD36B SLX4IP ANKRD20A9P LOC100510495 CLDN2 SERPINB5 MGP FAM171A1 DAPK1-IT1 CITED1 IGLV1-36 PCAT6 MIR214 HMCN1 MZB1 EVL CCL22 IGHG1
LOC646870 SLC23A3 TPPP3 CLCA2 PLPPR4 CTSE LOC100134822 COL16A1 IGLL3P MXRA5 VSNL1 GTF2IRD2 ZNF641 FN1 GAPDHP62 GPX7 LRRC37A2 NPTN-IT1 SCARNA17 PMS2P9 LOC728061 LOC100509961 OVOS2P KRT5 NEURL1B
COX4I2 LOC142937 COMP PLCB4 TSHZ3 ENC1 FAM85A GPR87 MMP7 OGN LOC100131541 COL3A1 SCN4B FLJ38717 DENND2A CHN1 BMP4 C19orf33 EFNB3 RPL23AP32 LOC652493 SLC35E2A LOC100289230 ZNF738 SAP30L-AS1
ARHGEF10 LGALS7B ITPR1-DT LGALS4 ZNF526 RAB7B LOXL1 ODAD1 CYAT1 ZNF662 ARNT2 ZNF418 RGS9 KRT17 TEFM THY1 PPP1R14C PRR34-AS1 CCL14 FXYD1 MYOCD PPT2 ZNF14 VSIG1 MS4A14
MIRLET7BHG LOC646014 LHFPL3-AS2 LOC494150 IGFBP2 SPNS2 CAPN8 LOC648556 SIGLEC17P CDC42EP5 KIF28P CLEC5A MYL9 PKD1P1 DMBT1 CAMK1D THBS4 GCNA LOC100134445 PTGDS PCSK1N LOC730101 GPR158 CIMIP1 COL1A2
LTBP1 TNFRSF17 LINC00622 LOC100128751 TRBC1 ASPN AMPD1 S100A2 NR2F2-AS1 WDR54 LOC100287927 ZC3H11A KRT6A CNN1 FOXA3 FTX NFASC IGK COL5A1 CX3CR1 SFRP2 KCNA3 DIO2 GLI2 PRRT2
PNOC PEG3-AS1 TTC9C LOC100506312 TSC2 CYP1A1 AQP5 TRMT10B GSTT1 CXCL13 LOC729732 LINC00607 EOLA1-DT TFF3 LOC645722 LOC202181 TAPT1-AS1 CD1C TMEM74B LOC102659288 AVIL CD1A CTSW HSPB3 NBPF1
ARL17B KCNN4 UGT1A4 SERPIND1 GPR18 LAMP5 NANOG THSD7B PRSS2 DACT1 CCL21 LOC100507110 MGC24103 INKA1 SNORA21 CCL19 MFAP4 CLEC11A COL5A3 NFAT5 EOMES ACTA2 COL15A1 BCHE MUC16
ZDHHC11 KIAA0894 LOC441179 NBL1 LOC100131043 IGLV2-23 LDAF1 NRAV LOC100506090 ZFP14 CRIP1 ZNF177 KRT14 TMPRSS4 DNM3OS KRABD2 TNN TSLP LTBP2 FMO1 AGAP4 TGFBI WFDC1

Down-regulated or lower (277):
MAFF, GARIN4, PMAIP1, PRL, DDIT4, MFAP5, SLC25A25, APOBEC3A, ARSL, ERGIC1, CSF3, VEGFD, SLC19A2, STC1, ADAMTS1, MAT2A, LOC100289049, SLC2A14, LRRC70, SLC46A2, GAGE12C, PGA4, SERTM1, FOSB, HP,
IRS2, LGSN, FGL1, C4BPB, CLEC4E, ACSL1, SCEL, F3, FGF20, ADGRE3, ZIC2, SEMA4A, GAGE5, NFKBIZ, ADAMDEC1, DEPP1, CH25H, PLA2G4A, C9orf72, TIMD4, MT1X, LOC100506941, RAD50, RNF182, AZGP1,
TOB1, SLC19A3, SNHG15, GRB14, IFRD1, AGER, IL33R, RERGL, EGR1, SOX17, ORM2, MAGEA3, HAS1, IL6, GNMT, SELE, CXCL2, PPP1R15B, SAA2, TIMP4, MMP1, PTP4A1, APOLD1, MAGEA6, GAGE12E,
AGTR2, CXCR2, AKR1C2, ANXA1, AP2B1, GPIHBP1, SNORD89, ADGRG3, CKMT1A, CTSZ, DGAT2, CBR1, LEP, GADD45B, GLT1D1, ISL1, DUSP5, THRSP, ARRDC3, DUSP2, ST6GALNAC3, RASD1, ORM1, PIGA, ANKRD1,
FFAR2, PER1, ZNF331, LRRN4, PLA1A, ZBTB24, DPEP3, NQO1, BABAM2-AS1, SLC26A9, PROK2, PLIN4, TLR8, ATP6V1A, MAGEA4, ZFP36, FKBP5, IER3, CHMP1B, HPSE, ZC3H12A, KLF6, KLRG2, RNF217, CSTF2T,
CYP1B1, TXN, ICOS, SOD2, RNF103, ITPKC, CHI3L2, FPR2, FOSL2, CT45A1, SLCO4A1, GAGE12I, TIPARP, VNN2, CA4, MAP3K8, GBP5, RGS16, JUN, NNMT, FAM107A, LOC100288985, CXCR4, NFIL3, EPHA2,
APOD, BPIFA1, KMO, CMTM2, FLJ13744, HCAR3, SNCAIP-AS3, FGA, LOC100506935, KLF4, CKMT2, OTULINL, CCNL1, FGG, SOCS3, LYZ, IRF2BPL, DUSP1, ARHGEF26-AS1, NR4A1, PHF5A, HAL, S100A12, HHIP, SERPINB2,
GCA, JUNB, TNFAIP3, CCL3, MAGEA12, CD69, EGR3, PELI1, RHOU, CBS, MXD1, LOC100510692, THBS1, CCK, VCY, SNX10, BHLHE40, PDE4B, PLIN1, ZBTB25, IL1R2, DSCR8, MCL1, GAGE8, PTX3,
STK17B, TSPY4, MT-ND6, ADIPOQ, CLEC4D, ERRFI1, MAGEA9B, RIT1, XAGE1B, S100P, NR4A3, CT45A3, CD46, RGS1, UBE2M, CXCL1, STX11, CR1L, LYVE1, CXCL3, ATF3, FOS, ZBTB16, ALOX15B, GPR183,
RBP2, MYC, TNMD, PTGS2, RND1, SLC7A11, TMX1, MMRN1, FRAT1, ELL2, HLA-DRB4, MTARC1, NR4A2, TLR3, TP53TG3B, MT1M, ACOD1, CSRNP1, GADD45G, CCL20, RASGEF1B, ATP13A4-AS1, FCGR3A, GCG, OSM,
CPB2, DNASE1L3, SYT4, CXCR1, CTH, CALHM6, MS4A15, LIPG, LOC731424, LINC00968, IFNG, MGAM, MMP12, NAMPT, RCC1, LINC00473, MME, SLC2A3, ARG2, IL1B, SIK1, LMNB1, H3C10, CEBPD, CXCL8,
PI3, PPP3R1

Gene set: Idiopathic fibrosing alveolitis C0085786 human GSE21369 sample 321
Study: GSE21369
